Organism: Homo sapiens
Source: Enrichr library LINCS L1000 Chem Pert
Set type: genes differentially expressed after treatment with a drug or compound
Resource: https://clue.io/

Up-regulated or higher (52):
- ADCY9 (adenylate cyclase 9)
- AKT1 (AKT serine/threonine kinase 1)
- ALDH9A1 (aldehyde dehydrogenase 9 family member A1)
- ALDOA (aldolase, fructose-bisphosphate A)
- ALOX5AP (arachidonate 5-lipoxygenase activating protein)
- APIP (APAF1 interacting protein)
- APOOL (apolipoprotein O like)
- BTBD2 (BTB domain containing 2)
- CASP1 (caspase 1)
- CDKN2D (cyclin dependent kinase inhibitor 2D)
- CLEC1B (C-type lectin domain family 1 member B)
- CLEC2B (C-type lectin domain family 2 member B)
- CLEC7A (C-type lectin domain containing 7A)
- CLN3 (CLN3 lysosomal/endosomal transmembrane protein, battenin)
- CRY2 (cryptochrome circadian regulator 2)
- CYLD (CYLD lysine 63 deubiquitinase)
- DKC1 (dyskerin pseudouridine synthase 1)
- EDA2R (ectodysplasin A2 receptor)
- EIF5A (eukaryotic translation initiation factor 5A)
- EPS8L1 (EPS8 signaling adaptor L1)
- FDFT1 (farnesyl-diphosphate farnesyltransferase 1)
- FERMT2 (FERM domain containing kindlin 2)
- FOXF1 (forkhead box F1)
- GOLGA1 (golgin A1)
- HBB (hemoglobin subunit beta)
- IDUA (alpha-L-iduronidase)
- IFT122 (intraflagellar transport 122)
- IQGAP1 (IQ motif containing GTPase activating protein 1)
- KNG1 (kininogen 1)
- MAP4K5 (mitogen-activated protein kinase kinase kinase kinase 5)
- MAPKBP1 (mitogen-activated protein kinase binding protein 1)
- NPEPL1 (aminopeptidase like 1)
- NUS1P3 (NUS1 pseudogene 3)
- OR10J1 (olfactory receptor family 10 subfamily J member 1)
- PKLR (pyruvate kinase L/R)
- PNOC (prepronociceptin)
- PROS1 (protein S)
- RAC2 (Rac family small GTPase 2)
- RALBP1 (ralA binding protein 1)
- RECK (reversion inducing cysteine rich protein with kazal motifs)
- REEP4 (receptor accessory protein 4)
- RGS5 (regulator of G protein signaling 5)
- RPA1 (replication protein A1)
- SORBS3 (sorbin and SH3 domain containing 3)
- STUM (stum, mechanosensory transduction mediator homolog)
- TMCO1 (transmembrane and coiled-coil domains 1)
- TP53BP1 (tumor protein p53 binding protein 1)
- TRIM13 (tripartite motif containing 13)
- USP14 (ubiquitin specific peptidase 14)
- WNT7A (Wnt family member 7A)
- WSB2 (WD repeat and SOCS box containing 2)
- XK (X-linked Kx blood group antigen, Kell and VPS13A binding protein)

Down-regulated or lower (21):
- AKR1C1 (aldo-keto reductase family 1 member C1)
- APBA1 (amyloid beta precursor protein binding family A member 1)
- ATP5PD (ATP synthase peripheral stalk subunit d)
- BAZ2A (bromodomain adjacent to zinc finger domain 2A)
- CA12 (carbonic anhydrase 12)
- CLCN7 (Cl-/H+ antiporter 7)
- CTRB2 (chymotrypsinogen B2)
- CYP51A1 (cytochrome P450 family 51 subfamily A member 1)
- DBH (dopamine beta-hydroxylase)
- DDX19A (DEAD-box helicase 19A)
- DENR (density regulated re-initiation and release factor)
- DOCK9 (dedicator of cytokinesis 9)
- FOSL1 (FOS like 1, AP-1 transcription factor subunit)
- FPGS (folylpolyglutamate synthase)
- GOLGB1 (golgin B1)
- GZMK (granzyme K)
- HYOU1 (hypoxia up-regulated 1)
- IFNA2 (interferon alpha 2)
- KRT31 (keratin 31)
- LINC01565 (long independently transcribed non-coding RNA 1565)
- ZNF862 (zinc finger protein 862)

Gene set: CPC017 MCF7 6H-ttnpb-10.0
